Gene set: BRD-K73443280
Species: Homo sapiens
Database: Harmonizome dataset LINCS L1000 CMAP Chemical Perturbation Consensus Signatures
Set type: small molecule perturbation
Association: gene-small molecule associations by differential expression of gene following small molecule perturbation
Measurement: gene expression by L1000 assay

Increased expression (203):
PDS5B, ZNF692, ZNF804A, FPR2, APOBEC3A, TREM1, SMAD6, ERBB4, FFAR2, CYB561, IL26, IDO1, TIMM17B, PRC1, CADM1, ZNF236, ABCC10, RFPL1S, AVEN, OBI1, WDHD1, ZNF280D, VPS54, CEP63, GABRA5,
CNKSR2, ATRNL1, MGAM, EPM2A, SLC7A11, DGKB, ICE2, SRBD1, THNSL1, NLRP3, PATZ1, MLH3, DTWD1, INTS3, CCT4, TOE1, POLR3B, CRLF2, HMG20A, MED20, MTIF2, ATP11B, C9orf40, SMR3A, MYO5C,
EXOSC8, SLC15A2, TUBGCP3, PEX5L, ZZZ3, MYO19, TMA16, KAT6B, FAM13C, SPOCK3, MACIR, RFPL2, SNAPC5, CYP4F3, PPP4R3B, RPA4, KCNK5, MYT1L, PPCDC, MLH1, PMS1, KIF5C, RFX7, LRRC8D, BID,
COQ2, ZNF202, ZBTB22, CFL1, ANAPC13, CEP192, AP3S2, PHKB, HTN3, BICRAL, IL12B, TASP1, GFI1B, KIF18B, GIN1, IBTK, CSTF3, H2AZ2, CCND1, P2RY10, VRK2, ALMS1, MAP2K4, PLA2G1B, NFE2,
KRTAP1-1, POLI, DSG2, R3HDM2, MORF4L1, ZNF185, ADGRE1, DNAJC13, AP5S1, RNASEH2B, IREB2, LRRC2, RPL39L, PSMA4, PCDHGB4, ZNF493, KCNV1, ZKSCAN7, CRISP1, MCM3AP-AS1, TSPYL5, PEX14, TTC4, ZNF613, TTLL12,
FBXL4, DET1, SLC16A5, KRT6A, AUTS2, ADGRE3, PID1, RBL1, KATNBL1, STEAP1, THSD4, ZNF141, THUMPD2, STOML1, PUS7L, MYO7B, MUC7, FRMPD4, RPP38, CDH8, KRT36, GALK2, KCNN2, PRR7, SQOR,
MGAT2, ZNF135, FTH1, LILRB2, LILRA1, LMO7, ARHGAP11A, UBXN2B, PADI4, SUV39H2, CHN2, KIF26B, TSPAN8, DGKI, CENPB, SMR3B, RMI1, GABRA3, ARHGEF10L, HIC2, TMEM177, ADGRE2, DLGAP5, PPP1R17, LARS2,
PRELID3A, USP3, MNS1, DLEU1, CHRM3, EBAG9, MED27, MAPK6, PAFAH1B1, TMCO6, KCNAB1, PTH2R, AARSD1, TMEM33, TRPC1, UMPS, GPR22, TBL1XR1, MORC1, PTGER2, UPK3B, SYCP1, SLC2A1, SLC30A10, TLK1,
KRABD4, CTDSP1, TRA2B

Decreased expression (177):
APOE, CST6, PLA2G4C, FYN, MYO6, HLA-B, GEM, CCL2, MGP, MICALL2, HLA-C, HOXA5, DAB2, MAP4K1, SPSB1, ICAM1, HLA-F, SRPX, CXCL14, CITED1, CFI, A2M, ABTB2, OSMR, DCSTAMP,
LGALS9, EPS8, RAP1GAP, GSN, CPE, SDHAP1, CLDND1, RPS6KA1, IL2RG, CAMK1, TIMP2, DYNLT3, FBLN5, ABHD6, IL1RAP, IFI6, IL17RB, F2R, SLC17A5, PTPRE, HLA-E, COPG1, PDCD6, GSTT1, RCAN1,
CEMIP2, NFKB2, TRAF1, CTR9, NOCT, MAFF, BIRC3, NOD1, KCTD12, CXCR4, ADAMTS9, TCN2, RETREG1, NAGA, ZDHHC14, CLN8, IFNGR1, TENT5A, SERPINA3, CD3D, TMEM120B, SDC3, LAPTM5, PDIA4, STK17A,
CSF1R, CLSTN3, SVEP1, STXBP1, MSX1, TIMP1, SASH3, SEMA6D, PLEKHA1, TNFAIP3, LYVE1, PTPN6, PHYH, BAG1, CCL21, ITGA9, WAS, THEMIS2, DDR2, MGLL, ACO1, SCIN, MARCHF6, USP36, DEPP1,
CCND3, TCTN1, SDHA, ZNF264, CADM4, PRKAB1, PRSS53, CPM, CTNS, NEU1, ACSL3, ASAP3, TLE3, IFT20, TMEM51, GIMAP5, CS, SEMA4D, COPA, OGDHL, POM121L2, HLA-A, PIK3IP1, HAGH, RELB,
ARHGEF5, MTUS1, BCL7A, FNTB, AMPD3, RNASE6, CDK7, CYTH2, MAPK3, IFI44L, CWC25, SPARC, ALDH9A1, MMP26, WRN, CSF1, OSBPL1A, ZSWIM8, MYLIP, MAF, TPST1, TRIM38, PLOD1, ACADVL, PPARD,
ACO2, ASXL1, TMT1A, CNPPD1, SPRING1, RAB40B, SEPTIN4, REM1, MX1, S100B, PROS1, CSRP2, MAPK13, ACAT1, PAPSS2, RHOC, DCP1A, NDRG4, AKAP12, LIMA1, CD163, SRGN, PPP2R5A, CRYAB, PTPRC,
RNMT, SDF2
